Gene list: CPC012 PC3 24H-st056792-10.0
Species: Homo sapiens
Database: Enrichr library LINCS L1000 Chem Pert
Set type: genes differentially expressed after treatment with a drug or compound
Resource: https://clue.io/

Up-regulated or higher (38):
- CHML (CHM like Rab escort protein)
- RARB (retinoic acid receptor beta)
- ZNHIT1 (zinc finger HIT-type containing 1)
- GABBR2 (gamma-aminobutyric acid type B receptor subunit 2)
- PNLIPRP2 (pancreatic lipase related protein 2 (gene/pseudogene))
- PTK2B (protein tyrosine kinase 2 beta)
- ATXN10 (ataxin 10)
- FLJ42627 (uncharacterized LOC645644)
- ZP2 (zona pellucida glycoprotein 2)
- NBR1 (NBR1 autophagy cargo receptor)
- CCNC (cyclin C)
- ZSCAN16 (zinc finger and SCAN domain containing 16)
- POLR1HASP (POLR1H antisense, pseudogene)
- ITGB3 (integrin subunit beta 3)
- ODR4 (odr-4 GPCR localization factor homolog)
- PDE4DIP (phosphodiesterase 4D interacting protein)
- ZRSR2 (zinc finger CCCH-type, RNA binding motif and serine/arginine rich 2)
- ZSCAN12 (zinc finger and SCAN domain containing 12)
- APMAP (adipocyte plasma membrane associated protein)
- NCR3 (natural cytotoxicity triggering receptor 3)
- ZNF93 (zinc finger protein 93)
- MAP2K2 (mitogen-activated protein kinase kinase 2)
- PMPCA (peptidase, mitochondrial processing subunit alpha)
- MT1G (metallothionein 1G)
- ZNRF4 (zinc and ring finger 4)
- NR2F6 (nuclear receptor subfamily 2 group F member 6)
- CCND2 (cyclin D2)
- AAK1 (AP2 associated kinase 1)
- ZZEF1 (zinc finger ZZ-type and EF-hand domain containing 1)
- ZNF84 (zinc finger protein 84)
- ZYX (zyxin)
- CEP104 (centrosomal protein 104)
- COPS7B (COP9 signalosome subunit 7B)
- BBS4 (Bardet-Biedl syndrome 4)
- PPP1R14B (protein phosphatase 1 regulatory inhibitor subunit 14B)
- MTMR7 (myotubularin related protein 7)
- MEIS3P1 (Meis homeobox 3 pseudogene 1)
- ZNF839 (zinc finger protein 839)

Down-regulated or lower (20):
DLEC1, TFDP1, MBNL1, ABCD1, MELK, CUL4A, CES3, DICER1, PRKAR1B, HFE, HSPH1, DDR1, FAM120A, GATA3, IGHM, AP2B1, EPRS1, ZNF586, XRCC4, LSR
